# Cell-essential genes in TF-1

Organism: Homo sapiens
Source: BioGRID ORCS
Library: Avana (CRISPRn, knockout, Cas9)
Format: Pool, negative selection
Genes scored: 17670
Analysis: CERES
Hit criterion: Score.2 (FDR) < 0.05
Study: Meyers RM (2017), PMID 29083409

To identify gene hits at an FDR < 0.05, ORCS estimated FDRs for the CERES Avana dataset using customized gold-standard positive and negative sets of genes. The custom positive set included genes essential in at least 90% of cell lines in both the CERES Avana dataset (PMID:29083409) and the 10 lines included in Bertomeu et al. (PMID:29038160). The custom negative set included genes essential in zero cell lines from one of the two datasets and in <=10% of the other dataset.

Hits (2041):
RAN, PSMB6, RRM2, SS18L2, RPL12, SARS1, DONSON, MYC, BCL2L1, GINS2, SNRNP200, PSMD7, AIRIM, EIF2S1, BUB3, TXNL4A, PAFAH1B1, PSMB3, ANKLE2, POLR2L, CDC45, TBC1D3C, RUVBL1, RPL37, TRMT112,
FARSB, RNPC3, KPNB1, PCNA, ATP6V1B2, YRDC, DYNLRB1, CDCA8, DPAGT1, PSMA3, PSMA6, POLR2J, PSMA1, EEF2, KIF11, DTYMK, RPL4, DBR1, UTP15, WEE1, SNRPD1, SF3A1, SBNO1, RPL11, POLR3H,
COPB1, CHAF1B, SNAPC1, CDK7, CCT3, FAU, WDR82, DHX37, PSMD6, XPO1, COPS6, CDC27, POP5, PRPF8, SMU1, SF3B4, SRSF2, CDC5L, BUB1B, NCAPG, CDC23, SNRPB, MED30, ATP6V0C, MASTL,
RPL23, ZMAT2, DDB1, SNRPA1, CUL1, VPS25, RPS13, PSMD14, CDK1, ETF1, PHF5A, RPS20, UTP4, ORC6, GINS1, ESPL1, RFC2, SDE2, MMS22L, SNAPC5, RPL27, PRELID1, TOP2A, NIP7, LRR1,
RRM1, LUC7L3, RNGTT, YARS2, DDX56, GEMIN5, TIMELESS, SPC24, HSPE1, VCP, DNAJC9, CCT4, PSMB5, THOC7, CLTC, TAF6, PRPF19, PLK1, PDRG1, RBM8A, POLR3K, HNRNPK, POLR2E, ANAPC11, POLR3A,
POLR1C, NEDD1, YARS1, PPWD1, POLE, DTL, RPL19, SNRPF, ATP6V1A, LSM2, MAK16, DNAJC17, EMC3, PSMB4, SMARCB1, CDC123, TUBB, SNRPE, PSMA7, EXOSC8, SRP14, RPL32, AARS1, SBDS, LONP1,
RPS11, POLR2C, NSF, DAD1, POLR2B, NCBP1, RPLP0, RFC3, SCAP, CDC7, POLE2, SMC2, PSMA2, NELFB, COPG1, RPL9, SFPQ, HNRNPH1, NUDT21, ALG2, POLR2A, MED11, INTS9, TSR1, CDAN1,
CDC16, SMC4, GUK1, RPS6, TARS1, XAB2, CPSF4, SNU13, CIAO3, POLR2I, NEDD8, PFDN2, FBL, NFS1, SRBD1, RBBP5, MIS18BP1, INTS3, PSMD4, DUT, POLD3, PRPF38B, RAE1, CHMP6, MED1,
BUD31, RPAIN, ARMC7, RMP64, TINF2, CTCF, PELP1, RAD9A, PCBP2, ANAPC5, RPL7A, HSPA9, TBC1D3H, DHX8, SNRNP25, CHEK1, NCBP2, RPL17, SLU7, SNRPD2, CCNH, ADSL, POLR1A, PUF60, ATP6V1F,
SNRNP35, COPB2, COPA, RPS9, SUPT6H, DDX55, GPN3, XRCC6, PMPCB, MCM2, RBM22, SF3B3, BIRC5, DDX49, COPS5, CNIH4, PTPN23, AFG2B, RACK1, BRF2, CHAF1A, SNAPC2, MTBP, NAA50, PSMA5,
NDC80, SAP30BP, SNAPC3, WBP11, MIS18A, RPS29, KARS1, RSL24D1, H2BC11, WDR5, CRCP, ANAPC4, PSMD3, HINFP, DCTN5, TRIAP1, XRN2, SF1, NOC3L, ZNF830, AURKB, ST20-MTHFS, ZNHIT2, WDR77, ARL2,
ALG11, PSMA4, EXOSC6, MARS1, ALDOA, RPAP1, ISCU, PRPF31, PSMC5, RPL18, CDC20, SMG1, PPP1R12A, INTS4, RUNX1, SF3B5, SF3A2, TRAPPC1, WDR18, RBM25, VPS33A, RUVBL2, RPP21, RPA1, PRIM1,
SEC61A1, MCM5, CENPK, HARS1, CHMP4B, PSMG3, IARS2, CFAP298, GMPS, NPLOC4, ILF2, RPL14, INTS5, PRMT5, ATP2A2, GSPT1, GINS3, EIF6, SAE1, WDR43, POLR2D, PRPF38A, USP5, BRIX1, TUT1,
KANSL3, CDT1, TRAPPC3, NUP93, TAMM41, SAP18, RBM39, MCM7, WDR7, FBXO5, EP400, NUS1, RNMT, PGD, DNM2, INTS11, WDR74, EIF3E, UBE2N, ARIH1, NUP85, GGPS1, LSM7, HNRNPC, NUP43,
UBA3, DHX15, RPL23A, SRSF3, CACTIN, UTP20, COPZ1, AQR, SF3B1, RAD21, CHD4, CHMP2A, EIF4A3, QARS1, RPL7, CNOT3, BUD23, RPS19, CMIP, METTL16, AP2S1, RPLP2, NUP133, SPOUT1, YJU2,
PAK1IP1, PMF1, DDX41, CRNKL1, KIF23, H3C15, ELOB, RACGAP1, INTS7, SSRP1, GRB2, DHX33, RCC1, CCNA2, CLNS1A, CCT2, INCENP, MAT2A, RABGGTA, ERH, COG3, MRTO4, DYNC1H1, UFD1, ATP6V0B,
RPS15A, PPP4C, CDK2, NOC4L, RRN3, SPC25, DYNC1I2, VPS41, WNK1, HNRNPM, CTPS1, RRP12, ISY1, FCF1, TXN, TTC27, PRC1, BYSL, IK, ZPR1, RPL27A, LSM8, THOC3, RPA3, RPS28,
SLC7A6OS, EIF3CL, RPS14, CHMP5, LETM1, SEC13, RPL24, TRNT1, RPA2, HEATR1, ECT2, SNRNP27, LTO1, TRPM7, RPL18A, UBE2M, PPP1R2, CAPZB, TANGO6, URB1, DBF4, HSPA5, SACM1L, PSMB2, NELFA,
DCTN6, UFM1, MAD2L2, ETV6, NAE1, PRMT1, SNW1, UBL5, PRELID3B, FOXD4, CDK9, PDCD11, RPS24, SMC3, GRPEL1, RPL10A, SF3A3, RSL1D1, HAUS1, NOL9, PTPN11, NCAPD3, EPRS1, CDC6, SYS1,
GPS1, EIF5, GPN2, PCID2, ACTL6A, ELP1, NACA, VARS1, PRPF6, PSMC6, WDR12, MDN1, SASS6, CARS1, RBBP4, TRAPPC4, RPS3, MCM4, EXOSC4, RPL3, RPN1, NCAPD2, OSGEP, GAPDH, MARS2,
EIF3B, DDX54, ARGLU1, USP36, NOP16, EMC7, NLE1, RPL13, TOMM22, RPL6, NOL10, NOP56, GARS1, IMP3, NMD3, TICRR, NUP88, PSMC2, SOS1, BORA, TRAPPC8, CSTF1, RPS27A, ATP6V1G1, TRRAP,
IARS1, MVD, SRP72, CENPW, THOC1, NOP2, ELP5, NOP58, SON, COPS4, U2AF2, VPS18, ATF4, MTOR, SFSWAP, ZMAT5, PAM16, TUBGCP2, PSMC3, EFTUD2, GCN1, NOL6, DARS1, RPS3A, RPL5,
RPS16, CEP43, DIS3, PWP2, YKT6, PMPCA, EIF1AD, RPP14, NSMCE3, UBTF, TPR, AURKA, SRP54, ILF3, CWC22, RBM14, CIAO1, EIF3D, RIOK2, RBBP8, MTREX, NOP10, RPL8, RRP15, MED6,
CHERP, MRPL21, U2AF1, WDR1, NARS1, FMC1-LUC7L2, ESF1, IPO9, SNAP23, TIMM10, UTP3, PRPF3, RABGGTB, AHCTF1, NVL, GNL2, RPL36, RRS1, PSMD12, TERF2, ANAPC2, DDX47, MRPS23, RPP30, HDAC3,
WDR55, EIF4A1, TONSL, DHDDS, CKAP5, PKMYT1, NAA15, RPL31, SHQ1, SMG7, POLR3B, PSMD13, EIF3I, EIF2B2, EIF3G, TCP1, KRI1, CENPN, ACTR2, TMX2, SART3, TBCB, SNRPG, TUBG1, NIFK,
NUF2, PSMD2, SUPT5H, CFLAR, TNPO3, RPL38, RPL35, UBE2D3, LYRM4, EIF4G2, PCBP1, RPL26, RPS25, POLR2G, PSMD1, FAM25G, MED8, HYOU1, MPHOSPH10, COPS3, SMN2, RPN2, PGS1, RPE, H2BC4,
CINP, ZNF559, IMP4, POLR2F, SPI1, U2SURP, ROMO1, PLK4, NUTF2, NCAPG2, SNRNP70, TMEM258, CPSF1, KRR1, RBM28, SCFD1, RANGAP1, SYF2, RPS8, CSE1L, ARCN1, WDR3, RFT1, CNOT1, TTI1,
CTNNBL1, BMS1, UBR4, ZEB2, PPP2R3C, WDR75, MVK, DDX42, H2AZ1, SRSF7, KIF14, DDX10, POLR1F, H2BC13, LSG1, SCD, NRF1, PHB1, ZNF207, THOC5, NUP160, GTF2A2, INTS1, NFYC, RFC5,
SART1, GPN1, MFAP1, COASY, COPS8, PPP1R8, ELP6, TSPYL5, KCTD5, PABPN1, TAF1C, RPP40, SRSF1, ALG14, UMPS, TRAIP, RTF2, EIF3M, USP8, PLRG1, SSU72, CSF2RB, UBA5, RPAP2, MYB,
DHODH, MRPL43, LSM3, RAD51, DDX51, VMP1, EBNA1BP2, DMAP1, SREBF1, TFIP11, VMA22, GTF2B, NSA2, SRSF11, ELP3, CHORDC1, OIP5, NAPA, PPP1R10, SLC35B1, GTF2E1, ATP1A1, NRDE2, EIF3A, CENATAC,
MNAT1, CDC40, COPE, FEN1, NOP9, PSMG4, DERL2, DSN1, LINC03124, HSPD1, PPAT, SEH1L, TPX2, CAD, SLC7A1, CTR9, CDIPT, ZMYND8, XRCC3, POLR3F, VMA12, URI1, PAGR1, TTC1, PFN1,
ACTR1A, PDAP1, XRN1, TMA16, LSM6, NUP214, WDHD1, UBAP1, SMARCE1, MED19, TYMS, H2AC20, MRPL12, GOSR2, PHF12, UPF2, KNL1, NUP107, FGF10, NBPF11, UQCRC2, RMI1, GINS4, BAP1, CHMP3,
MRPS21, CIAPIN1, PHB2, TMED7, NOP14, TRAPPC5, ZC3H8, MED22, SNRPC, RAD51D, TTF2, COX7C, TTI2, MCM3, DDX39B, TBCC, MRPL57, TPI1, RIOK1, SUPV3L1, NRBP1, TEX10, EEF1A1, ANKRD20A2P, EEF2KMT,
TMED2, STRAP, SDHC, TAF8, POLR1E, TARS2, VPS51, RTTN, DHX36, METTL3, CPSF3, PCF11, CCT6A, ACTR8, MRPL15, TRAPPC11, ZC3H18, CDC37, EIF2B1, JAK2, ZBTB11, SKP2, TAF5, CPSF2, SF3B2,
GLE1, PKM, KAT8, PRRC2A, DCTN2, PFDN6, VIRMA, GTPBP4, MED4, SRCAP, SNIP1, RGPD6, HAUS5, MRPL10, PPIL1, EPN3, POLR2K, ARF4, LARS1, SMG5, CYCS, POLD2, TOP3A, MYBL2, CSNK2B,
NAT10, NUBP1, FAM86B1, FNTB, AFG2A, DNM1L, UBE2I, PDCD2, HMGCS1, CENPA, ALYREF, ACTR10, TBL3, NPAT, UQCRH, RPS2, TARDBP, SDHD, TFRC, ALG1, ELL, E2F3, HARS2, RPL15, PNPT1,
MRPL49, ZNG1B, SETD1A, SNF8, NOL8, SEM1, ECD, MCM3AP, HSPE1-MOB4, OGDH, MED17, SOD1, KRABD5, MRPL33, EIF4E, SUPT16H, PELO, POLD1, JAZF1, KAT5, WARS1, LMO2, TOPBP1, SLC39A7, MCM6,
PPP6C, POLA2, DDX27, UBE2L3, CCDC86, POLR3D, ESS2, EXOSC5, KANSL2, EIF2B4, DDX23, PPA1, RBM19, EXOSC2, PES1, ACTR6, SEC16A, PAXBP1, BOP1, ATP6V1E1, PSMD11, NPIPA1, CHCHD1, GEMIN6, IPO7,
PSME1, KRAS, PPIL4, SARNP, VPS13D, EIF2S2, RPS18, RPTOR, NOM1, ACTR5, MARCHF5, TUBGCP4, NBPF15, AAMP, RBMXL1, SGO1, ATIC, LDB1, RTCB, GFPT1, CYC1, DHFR, HSD17B12, ATR, NSMCE1,
IPPK, FTSJ3, NOB1, TKT, ZBTB35, AFG3L2, NCAPH2, SIN3A, GTF3A, CCDC174, MED9, MBTPS1, ANAPC15, NAA25, SMG6, MRPL53, USP7, EXOSC10, NUP98, TSG101, HJURP, AHCY, FARS2, RBM33, EWSR1,
CFL1, NOTCH2NLA, MEF2C, YBX1, NMNAT1, PDCD6, NDUFAB1, PAXIP1, NUDC, ATL2, EMC1, HUS1, RBM48, UPF1, MRPL16, ACIN1, NOL7, SRP68, EIF4B, CHCHD4, PYROXD1, KIN, ZCRB1, MAU2, CCDC59,
H2AC13, NUP205, CLP1, OR4F4, HDAC7, NAPG, EXOSC3, KMT2D, SENP6, KTI12, NXF1, CCNB1, ABCE1, CCT5, EIF3H, VPS28, USPL1, MIS12, EXOSC7, POTEG, CENPH, RPS12, KCMF1, MEPCE, KANSL1,
RABIF, ELAC2, MRPL27, UBA2, RAD17, YEATS4, USF2, RPLP1, SRRT, POLR1B, RNPS1, TBCA, TELO2, FAF2, AKIRIN2, TOMM40, CDC73, BRD4, SNRNP40, TPT1, EIF3F, H2BC6, H3C13, CCAR1, PTPMT1,
TBCD, GANAB, CEP131, PPP1R7, SDHB, RBAK-RBAKDN, VPS29, MED21, HYPK, IFITM3, ATP5MF, NAA20, CRLS1, 729574, SURF6, CNOT2, GEMIN4, DPH3, GTF3C5, MRPL4, COG4, ZNHIT3, METAP2, IPO11, ZNHIT6,
LAMTOR2, SNRPD3, THG1L, CMPK1, PAICS, KIF18A, UQCRFS1, KEAP1, HAUS6, RPL37A, GMNN, REV3L, NUP54, CHTF8, OSTC, METTL14, RARS2, MRGBP, SPCS2, NFYB, TAF7, IPO13, SPDL1, PREB, SGF29,
EIF2B3, CTU2, ANLN, ST20, CWF19L2, MRPL55, TIMM23, PPARGC1B, BANF1, H2BC14, DDX24, IMPDH2, CMTR1, GNL3, DMXL1, SAP130, RPS17, CDCA5, PRPF4, HMGCR, ANAPC13, ADNP, POLR2H, HAMP, PPAN,
RSRC2, HAUS3, BRF1, YJU2B, INTS6, USP37, PSMC1, TUBGCP3, SYMPK, HAUS4, SPCS3, RPF2, SMARCA4, XPO5, DNAJA3, DNAJC11, RPL17-C18orf32, POLR1H, MTPAP, CDK11A, PWP1, FIP1L1, CCNC, DCTN3, RPS23,
SLC38A2, CEP192, SKP1, PMVK, EMC4, CEBPZ, EIF5A, MRPS11, GFM1, NAMPT, APC, GTF2H1, DENR, HIRA, DHX9, MED24, DDOST, STIL, PTPA, SRP19, GMPPB, HAPSTR1, COG2, CBFB, RBBP6,
MFN2, MIOS, ENO1, H2AC12, STX5, UROD, TFAM, INTS8, MRPL38, KNTC1, USP14, DNAJC8, MRPS14, CIAO2B, FIS1, DHX16, MOCS3, GRWD1, CFAP20, ISG20L2, EEF1G, CSTF3, XRCC5, MRPL14, SDHA,
SETD2, NUBP2, MRPS6, TSEN54, CPSF6, H2AC18, POLR3C, AK6, ZFPM1, ZNF676, ERAL1, PPP2CA, AQP7, TGS1, POU5F1B, COX17, RPSA, SCYL1, RBM17, RPS27, RPS15, POLR3E, OR1J1, TICAM2, ATP6V1C1,
CSDE1, KDM8, SMNDC1, ERCC2, MYBBP1A, RCL1, MRPS18B, CUL3, RPL36AL, IER3IP1, HNRNPL, PPIE, SRFBP1, PNN, YTHDC1, NUDCD3, LTV1, DDX11, RIF1, MSTO1, RCOR1, GFER, PABIR1, ZNF254, PRORP,
SPRTN, TAF2, HMGN2, PTCD3, PPP4R2, LRPPRC, TAF10, TPP2, NDC1, GTF2A1, DDX18, BRK1, GTF3C4, BANP, H2AC4, BCLAF1, AGAP6, DDX59, CCT8, GOLGA6A, SNAPC4, TOE1, LRRC37A3, NOL12, PAF1,
TIPIN, INTS12, INTS2, NUP155, SLC20A1, BUD13, GBF1, CTDP1, PHAX, RNF4, ZNG1C, DLD, UBR5, NAA35, GTF2F2, MCL1, SLC1A5, FDPS, GNB1L, TOP1, INS, RPS5, RCC1L, TUBGCP5, HGS,
WDR25, NHLRC2, MRPS22, SMC5, ABCG1, CIT, EARS2, WDR70, COX10, ATP5ME, SDC1, RPL34, ZFP36L2, WAC, CAND1, PIK3C3, SINHCAF, MTRNR2L8, CHTOP, GTF3C2, LSM4, TIMM17A, BTF3L4, CACNB3, NDOR1,
POP7, SRPRB, PDCL, TTK, DDX21, ZFP69B, BDP1, RPF1, CFDP1, EXOC3, MRPL41, DR1, UTP11, E2F6, MED18, GFI1B, AP2M1, DICER1, COG1, TIMM44, GSE1, THAP1, GTF2E2, ABCF1, PABPC1,
ADSS2, DNTTIP2, PLA2G10, GOLGA6L1, DDX5, TWNK, GET3, ZNF407, OTOP1, LSM11, MRPL39, SEC61G, RAD51C, PPP2R1A, GPX4, SKIC8, NOL11, GOLGA8K, MRPS27, MMS19, URB2, PRKRA, SUDS3, MED26, MRPS7,
PDE4DIP, MED23, CHKA, GTF2H4, STXBP3, PRPF39, MMACHC, DDX20, RTF1, CHTF18, ZNF442, PMM2, MED10, GET1, SARS2, ASB4, SYNCRIP, FPGS, RANBP2, NOP53, LAMTOR4, SDAD1, PPP1R15B, WDR46, MRPL32,
IFT70A, E4F1, PRPF40A, DHPS, EIF4G1, BUB1, VPS52, NBEAL1, MAD2L1, SUPT4H1, NUP62, KLC2, INTS14, ATP5F1B, SNUPN, AATF, TP53RK, NCAPH, EIF5B, SERBP1, RPAP3, SSBP3, ZNF492, GTF3C1, LCE1C,
TADA3, TSC22D2, CCNE1, C9orf78, GNPNAT1, AARS2, PPP1R11, DDX52, ZNF335, LRRC37B, YEATS2, MRPS24, RFK, INO80B, MST1, STX18, URM1, INTS10, NUCLEOLIN, GTF2H2C, GABPA, SOD2, SLC9B1, HES1, BRMS1,
MRPL35, RNF168, SETD1B, GTF3C6, GGTLC2, BCAS2, OR2A1, COA7, RNF20, TOMM20, POLG2, TUBB8, NKAPD1, EXOSC1, BRCA2, PGAM1, RPS19BP1, NSL1, TIMCC, ARGFX, METTL23, WDR24, ANKRD11, ORC1, COX11,
ZNF14, THOC6, UTP23, GJA3, TMED8, SPATA31A6, CSNK1A1, DPY19L2, MON2, UQCR10, MTG2, MAGOH, ING3, GTF2H3, SETD5, MED25, PSMB7, ACTR1B, GART, TUSC3, VPS54, RPUSD3, MRPL13, WDR48, GAR1,
UFL1, PC, TROAP, HNRNPR, SLC25A26, RARS1, TSLIG3B, ICE1, UBE2S, EEF1B2, PSMG1, ZCCHC9, OLFML3, DSCC1, RAB10, TADA2B, ODR4, VPS72, DRG1, PSMG2, CCDC144A, UQCRC1, HEATR3, MED28, TSFM,
ATP6V1H, ATP1B3, NIPBL, DDN, CFD, TIMM13, ZBTB17, H2AC14, KRTAP5-7, NDUFS5, RRP7A, GGNBP2, COX4I1, ARID2, AGAP5, H3-3A, H2AC6, FXN, BRD8, ANAPC1, GOLGA6L10, DPM2, ZNF506, PFAS, NUDT4,
CRIPTO, UBXN4, MRPL34, YAE1, COX15, CENPC, STRN, POT1, CDS2, TOR2A, CPNE7, DDX6, MRPL45, MCMBP, MICOS10, CCNK, RPL7L1, PSMD8, GALP, EXOC8, EXOC4, RMI2, TUBA1C, CDC26, OR2T3,
TAF5L, DCAF15, COPS2, DOLK, HECTD1, ACD, TUBGCP6, CWC27, PPIA, STX4, VPS16, MRPL28, CAMLG, RBX1, NFKBIE, CNN2, POP1, EP300, MRPS9, RNF14, RNF40, XRCC2, CCDC184, MRPS12, CENPE,
NPEPPS, NUCB1, ELP2, PDCD6IP, BLM, RUMY2, NBPF3, RAB11A, LAMTOR3, GABPB1, FBXW7, OGA, MKNK1, LIN54, INTS13, BRIP1, TSEN2, RNF8, SLC39A10, RNF123, SLC2A1, SLC7A5, CPAMD8, PRDM10, SUGT1,
TRA2B, ADAT2, CAP1, MKRN1, BARD1, STARD7, BRD2, DLST, MRPS16, ASPM, GATAD2A, OR7D4, PPP1CA, USP17L5, PFDN1, PEX1, FNBP4, KRT10, TRNAU1AP, EXOC1, ZNHIT1, RPS7, MAD2L1BP, DOHH, MYO1H,
PDCD7, SRRM1, METTL1, ADRM1, AXIN1, BCDIN3D, ARRB1, RIC1, FASTKD5, MRPL17, WBP1, SLC4A7, ORC5, ATP5F1E, ERVW-1, NUP35, PIAS1, DYRK1A, MANF, COQ2, ZNG1E, PI4KA, NAF1, FAM32A, BOLA2,
PPM1E, ARPC4, MRPS5, OR5K2, ANKRD49, TEDC2, NPB, TWF1, CBX1, DYNC1LI1, RNF31, PET117, SMAGP, ATP6V1D, COQ4, GPR61, MYLIP, TFAP4, NHP2, MRPL2, FRG2, SAMM50, MRM2, ABHD11, THAP3,
VPS45, H2BC3, OR2A4, MRPS30, DIMT1, TRMT5, TEDC1, TEN1, SLBP, COX19, ZMIZ1, CXXC1, COX5A, PRODH2, NMT1, WBP1L, ZNF468, COX5B, SRF, UTP18, TAF1A, SHOC2, OR1E2, VPS35, VPS37A,
RBSN, NELFE, OGFR, ARPC3, ATRIP, AAAS, OR4F21, ANKRD36, TMEM167A, GLMN, KRTAP4-2, CNEP1R1, SMARCC1, NFATC2IP, ZNF382, SPDYE2, PCM1, NSMCE2, DHX29, DCPS, USP39, STIMATE-MUSTN1, TRMT6, TAF6L, XRCC1,
NPIPB6, PSMB1, SLC25A10, ZRANB2, SEC63, ACTB, STON1-GTF2A1L, MRPL18, KLF7, PBRM1, IGFLR1, IFITM2, LARS2, RINT1, MSL1, TMSB10, MRPL40, RFFL, TMEM127, C19orf25, MRPL50, EXOC5, RTRAF, PFDN5, TERF1,
NSRP1, EDAR, RRP1, YTHDF2, RPL41, HMGB1, NOC2L, NISCH, EMC6, SEC61B, SULT1E1, TLN1, PTCD1, ZFP90, PPIAL4A, TMT1A, BRCA1, PEX6, PSD4, KLHL11, CCDC137, COX6C, SUGP1, MRPL46, MTF1,
COG6, TADA2A, KPNA6, TAF1B, EPC2, NDUFAF8, FSAF1, MRPS10, MYLK2, ATP10B, SKA3, NPHS1, ATP5F1D, HCRTR1, COG8, MAPRE1, CNOT9, DCTN1, TCERG1, RAC3, DCLRE1B, TAF13, MRPS26, NXT1, CEP135,
PPIL2, TRUB2, MEAF6, GON4L, MRPL22, CLSPN, DDRGK1, TBC1D3B, PYM1, SLC25A3, PPY, ZFC3H1, MRPS28, UNC50, ATP5MC1, SHC1, ZSWIM7, PTTG1, MRPL3, MZT1, MYADM, USH1G, TADA1, TMEM208, SETX,
HS6ST1, MRPL24, RANBP3, PLEKHN1, SCAF11, H2BC15, TIE1, PNKP, SYVN1, TRPV3, MTERF4, LENG8, EIF3J, PPIH, CENPT, RTEL1, FAM186A, SSB, PARN, SMG8, ZNF763, TFB2M, RAB7A, MIPEP, ACSL3,
CTAGE9, ZNF317, EXOC7, MIMS1, NUP58, RREB1, SPTLC1, INO80, WDTC1, TLCD3B, ANKRD17, QRSL1, HAUS8, SEPHS2, PPP6R3, OR4E2, DLG1, C1D, EPOP, POLE3, TCOF1, TRIM49C, PAQR3, MRPS31, KDM2A,
LIAS, MBTD1, PLEKHG3, DARS2, POGZ, FNTA, C19orf53, GSTT2B, ZZZ3, HSCB, HLA-C, PTAR1, FAM117A, ITGB7, DPF2, BRAF, KIF20A, ICE2, DAP3, CDH5, SP2, ATP5F1A, DPH6, ARHGAP11B, UTP25,
PPRC1, NPIPA5, HNRNPU, MTCH2, SRD5A3, DDX19B, ZNF469, ZNF574, TNNT2, PPIAL4G, NOPCHAP1, RBM42, NELFCD, DPH5, TXNRD1, MRPS35, MOG, OR6F1, ELOA3BP, UBA52, DPM3, PSMC4, RFC4, PIK3R4, HSD17B4,
WDR83OS, HOXC10, IGSF5, WDR4, KIF18B, CYB5B, CIAO2A, ARPC2, ARID4B, RGP1, ZWINT, CLPB, COG7, CDH15, PROCA1, ETFB, MYO18A, MRPL19, OR11H1, RBM15, SDHAF2, RHOA, ZW10, REX1BD, SIVA1,
CBLL1, FANCM, ABT1, MRPL36, PRAMEF6, EDC4, PPA2, PDCD5, RHOQ, SET, SRSF6, PRKRIP1, OSBP, TSLIG1, COA6, CDC42, LARP4, ALG1L1P, MGAT1, KCNH3, MCRS1, RBM34, DROSHA, NAGLU, AP1G1,
DNAJB6, ATF1, HEXIM1, BCS1L, EIF2AK4, H2AX, TNS2, HEMK2, MAX, CEP55, UQCRB, HSPA13, PRKCSH, GTF2H2, YY1, OR2M3

Cells: TF-1 (Erythroleukemia Cell Line)
Setup: Timecourse, 21 Days
Phenotype: cell proliferation
